Organism: Homo sapiens
Source: Harmonizome dataset CMAP Signatures of Differentially Expressed Genes for Small Molecules
Set type: small molecule perturbation
Association: gene-small molecule associations by differential expression of gene following small molecule perturbation
Measurement: gene expression by microarray

Increased expression (99):
- ACSM3 (acyl-CoA synthetase medium chain family member 3)
- ACVR1B (activin A receptor type 1B)
- ADGRB2 (adhesion G protein-coupled receptor B2)
- AKAP5 (A-kinase anchoring protein 5)
- ALOX5AP (arachidonate 5-lipoxygenase activating protein)
- ARHGAP35 (Rho GTPase activating protein 35)
- ARHGEF2 (Rho/Rac guanine nucleotide exchange factor 2)
- BCL2L11 (BCL2 like 11)
- CA5B (carbonic anhydrase 5B)
- CD7 (CD7 molecule)
- CD79B (CD79b molecule)
- CEACAM5 (CEA cell adhesion molecule 5)
- CEP152 (centrosomal protein 152)
- CIITA (class II major histocompatibility complex transactivator)
- CLCN7 (Cl-/H+ antiporter 7)
- CLEC4E (C-type lectin domain family 4 member E)
- CNNM4 (cyclin and CBS domain divalent metal cation transport mediator 4)
- CRTC1 (CREB regulated transcription coactivator 1)
- CXCR2 (C-X-C motif chemokine receptor 2)
- CXCR4 (C-X-C motif chemokine receptor 4)
- DDX11 (DEAD/H-box helicase 11)
- DDX51 (DEAD-box helicase 51)
- DNASE1L3 (deoxyribonuclease 1L3)
- E2F4 (E2F transcription factor 4)
- FAAP100 (FA core complex associated protein 100)
- FAM3A (FAM3 metabolism regulating signaling molecule A)
- GALT (galactose-1-phosphate uridylyltransferase)
- GCNT3 (glucosaminyl (N-acetyl) transferase 3, mucin type)
- GGA2 (golgi associated, gamma adaptin ear containing, ARF binding protein 2)
- GNG7 (G protein subunit gamma 7)
- HEMK1 (HemK methyltransferase 1, mitochondrial release factors N(5)-glutamine)
- HSF1 (heat shock transcription factor 1)
- HTR1E (5-hydroxytryptamine receptor 1E)
- IFT70A (intraflagellar transport 70A)
- IL11 (interleukin 11)
- IL1RN (interleukin 1 receptor antagonist)
- IL22 (interleukin 22)
- IQCC (IQ motif containing C)
- KCNJ3 (potassium inwardly rectifying channel subfamily J member 3)
- KCNQ2 (potassium voltage-gated channel subfamily Q member 2)
- KCTD13 (potassium channel tetramerization domain containing 13)
- KIF13A (kinesin family member 13A)
- LPIN1 (lipin 1)
- LRRC32 (leucine rich repeat containing 32)
- LRRFIP1 (LRR binding FLII interacting protein 1)
- MBTPS2 (membrane bound transcription factor peptidase, site 2)
- MEG3 (maternally expressed 3)
- MTCL2 (microtubule crosslinking factor 2)
- MTCP1 (mature T cell proliferation 1)
- OAS1 (2'-5'-oligoadenylate synthetase 1)
- PAOX (polyamine oxidase)
- PAQR5 (progestin and adipoQ receptor family member 5)
- PAX9 (paired box 9)
- PCDHB3 (protocadherin beta 3)
- PCNX1 (pecanex 1)
- PDS5A (PDS5 cohesin associated factor A)
- PER1 (period circadian regulator 1)
- PI4K2A (phosphatidylinositol 4-kinase type 2 alpha)
- POFUT1 (protein O-fucosyltransferase 1)
- PPARD (peroxisome proliferator activated receptor delta)
- PROX1 (prospero homeobox 1)
- PSTPIP2 (proline-serine-threonine phosphatase interacting protein 2)
- PVR (PVR cell adhesion molecule)
- RAB11B (RAB11B, member RAS oncogene family)
- RAD51D (RAD51 paralog D)
- RGS5 (regulator of G protein signaling 5)
- RNF8 (ring finger protein 8)
- RPS14 (ribosomal protein S14)
- RUNX1 (RUNX family transcription factor 1)
- RYK (receptor like tyrosine kinase)
- SELENOP (selenoprotein P)
- SEMA3F (semaphorin 3F)
- SEMA4F (ssemaphorin 4F)
- SLC5A12 (solute carrier family 5 member 12)
- SMAD3 (SMAD family member 3)
- SOCS3 (suppressor of cytokine signaling 3)
- SOX30 (SRY-box transcription factor 30)
- STK17B (serine/threonine kinase 17b)
- STOML1 (stomatin like 1)
- STX7 (syntaxin 7)
- SUSD4 (sushi domain containing 4)
- TAF1C (TATA-box binding protein associated factor, RNA polymerase I subunit C)
- TAF6L (TATA-box binding protein associated factor 6 like)
- TBC1D2B (TBC1 domain family member 2B)
- TBL2 (transducin beta like 2)
- TFAP2C (transcription factor AP-2 gamma)
- TFEB (transcription factor EB)
- TFPI (tissue factor pathway inhibitor)
- TGFA (transforming growth factor alpha)
- TNFRSF25 (TNF receptor superfamily member 25)
- TNS1 (tensin 1)
- TRIM3 (tripartite motif containing 3)
- UTP18 (UTP18 small subunit processome component)
- VGLL3 (vestigial like family member 3)
- ZNF268 (zinc finger protein 268)
- ZNF34 (zinc finger protein 34)
- ZNF37BP (zinc finger protein 37B, pseudogene)
- ZNF391 (zinc finger protein 391)
- ZNF407 (zinc finger protein 407)

Decreased expression (99):
- IL7 (interleukin 7)
- LMTK1 (lemur tail kinase 1)
- NAG18
- MYOZ3 (myozenin 3)
- ITGB7 (integrin subunit beta 7)
- ADAM2 (ADAM metallopeptidase domain 2)
- ZFP30 (ZFP30 zinc finger protein)
- ZNF428 (zinc finger protein 428)
- SLC5A5 (solute carrier family 5 member 5)
- SLC25A10 (solute carrier family 25 member 10)
- TAB1 (TGF-beta activated kinase 1 (MAP3K7) binding protein 1)
- NOL10 (nucleolar protein 10)
- ZNF205 (zinc finger protein 205)
- ATP1A3 (ATPase Na+/K+ transporting subunit alpha 3)
- PRB3 (proline rich protein BstNI subfamily 3)
- OLFM4 (olfactomedin 4)
- MCMBP (minichromosome maintenance complex binding protein)
- CRLF1 (cytokine receptor like factor 1)
- PIP5K1A (phosphatidylinositol-4-phosphate 5-kinase type 1 alpha)
- RNF126P1 (ring finger protein 126 pseudogene 1)
- LY6D (lymphocyte antigen 6 family member D)
- LAMC3 (laminin subunit gamma 3)
- CLUHP3 (CLUH pseudogene 3)
- SLC9A2 (solute carrier family 9 member A2)
- MFGE8 (milk fat globule EGF and factor V/VIII domain containing)
- ANXA2P1 (annexin A2 pseudogene 1)
- IL6 (interleukin 6)
- CDKL3 (cyclin dependent kinase like 3)
- STEEP1 (STING1 ER exit protein 1)
- LHPP (phospholysine phosphohistidine inorganic pyrophosphate phosphatase)
- GPR27 (G protein-coupled receptor 27)
- NT5M (5',3'-nucleotidase, mitochondrial)
- ZNF76 (zinc finger protein 76)
- PRF1 (perforin 1)
- WDR25 (WD repeat domain 25)
- CYBRD1 (cytochrome b reductase 1)
- CLCN6 (Cl-/H+ antiporter 6)
- HOXA7 (homeobox A7)
- GTF2A1 (general transcription factor IIA subunit 1)
- OVGP1 (oviductal glycoprotein 1)
- IFT54 (intraflagellar transport 54)
- FOXRED2 (FAD dependent oxidoreductase domain containing 2)
- OR1G1 (olfactory receptor family 1 subfamily G member 1)
- CDHR2 (cadherin related family member 2)
- MRPL41 (mitochondrial ribosomal protein L41)
- PCOLCE (procollagen C-endopeptidase enhancer)
- LGALS4 (galectin 4)
- KRT31 (keratin 31)
- H1-3 (H1.3 linker histone, cluster member)
- NPIPB15 (nuclear pore complex interacting protein family member B15)
- PRSS53 (serine protease 53)
- A4GALT (alpha 1,4-galactosyltransferase (P1PK blood group))
- TRPC5 (transient receptor potential cation channel subfamily C member 5)
- LOC157562
- AOC2 (amine oxidase copper containing 2)
- ZSCAN2 (zinc finger and SCAN domain containing 2)
- HOXA4 (homeobox A4)
- TTLL1 (TTL family tubulin polyglutamylase complex subunit L1)
- LYL1 (LYL1 basic helix-loop-helix family member)
- RIBC2 (RIB43A domain with coiled-coils 2)
- MRPL44 (mitochondrial ribosomal protein L44)
- HMOX1 (heme oxygenase 1)
- XAB2 (XPA binding protein 2)
- OGFRL1 (opioid growth factor receptor like 1)
- ALB (albumin)
- MRPS18C (mitochondrial ribosomal protein S18C)
- TNFSF9 (TNF superfamily member 9)
- GEMIN8 (gem nuclear organelle associated protein 8)
- CD68 (CD68 molecule)
- CNR2 (cannabinoid receptor 2)
- HAMP (hepcidin antimicrobial peptide)
- TMEM212 (transmembrane protein 212)
- KCNA5 (potassium voltage-gated channel subfamily A member 5)
- SAMD9 (sterile alpha motif domain containing 9)
- P3H4 (prolyl 3-hydroxylase family member 4 (inactive))
- C1RL (complement C1r subcomponent like)
- CHRNB1 (cholinergic receptor nicotinic beta 1 subunit)
- IDI2-AS1 (IDI2 antisense RNA 1)
- RPAP1 (RNA polymerase II associated protein 1)
- KLF13 (KLF transcription factor 13)
- GPRASP3 (G protein-coupled receptor associated sorting protein family member 3)
- RAPGEFL1 (Rap guanine nucleotide exchange factor like 1)
- SPTBN2 (spectrin beta, non-erythrocytic 2)
- SLC22A1 (solute carrier family 22 member 1)
- MATCAP2 (microtubule associated tyrosine carboxypeptidase 2)
- FRMPD1 (FERM and PDZ domain containing 1)
- DSPP (dentin sialophosphoprotein)
- FAM131A (family with sequence similarity 131 member A)
- ABCG2 (ATP binding cassette subfamily G member 2 (JR blood group))
- H2BC17 (H2B clustered histone 17)
- NEUROD4 (neuronal differentiation 4)
- SLC4A8 (solute carrier family 4 member 8)
- MRM1 (mitochondrial rRNA methyltransferase 1)
- FRMD8 (FERM domain containing 8)
- NAALAD2 (N-acetylated alpha-linked acidic dipeptidase 2)
- PDE6B (phosphodiesterase 6B)
- SYNGR3 (synaptogyrin 3)
- GLS2 (glutaminase 2)
- SLC17A2 (solute carrier family 17 member 2)

Gene set: methyldopa-4677
